Organism: Rattus norvegicus
Source: Enrichr library Aging Perturbations from GEO
Set type: genes differentially expressed between older and younger samples
Resource: http://www.ncbi.nlm.nih.gov/geo/

Up-regulated or higher (335):
Tm4sf4, Itih1, Mug1, Cox6c, Sdc4, Rcan1, Vamp7, Tmem59, Cpt1a, Adk, Zfp36l1, Cyp27a1, Azgp1, Ppp1r3c, Otc, Dsp, Prdx4, Mid1ip1, Btg1, Kng2, Hgfac, Laptm4a, Ahcy, Nfe2l2, Qdpr,
Pygl, Wfdc2, Cfi, Vkorc1, Idh1, Sat1, Creg1, Slc27a2, Stat3, Afm, Nxpe4, Vtn, LOC100365106, Pzp2, Inhbe, Ctsh, Ifi27l2a, Calm2, Ctdsp2, Nupr1, Nnmt, Rsrp1, Cltc, Cops9, Atp5mk,
Alcam, Pik3c3, Cyp2c13, Tm9sf2, Lipc, Cyp8b1, Maob, Plg, Dsc2, Khk, Slc40a1, Icam1, Serping1, Scd, Suox, Adh1c, Oaz1, Acsl4, Apoa4, Bst2, RT1-S3, Cyp17a1, Bbox1, LOC100912446, C8b,
C4bpa, Crot, Id2, St6gal1, Lypla1, Sult2a6, Pcbd1, Serpina4, Cox4i1, Ldha, Echs1, Dhtkd1, Serpind1, Psmb8, Ifitm3, Apon, Glrx5, Tram1, Hmgcs2, Gcsh, S1pr1, Mst1, Aldh1l2, Rpl23, Serpina3m,
Skp1, Serpina3n, Lyve1, Ivns1abp, Itih2, Cpb2, Ak4, Agxt2, Slc37a4, Atp6v0c, Sqor, Dnase2b, Cfhr4, Bhmt2, Serpinf2, Acadm, Fga, Parp9, Lamp2, Hsd17b12, Tdo2, Nqo1, Polg2, Rps6, Atp5f1c,
Amy1, Eef1a1l2, Mat1a, Iyd, Acadl, Rxra, Inhca, Cd36, Tsc22d1, Rtp4, Tf, Rpl5, Rpl7a, Proc, Hamp, Akr1d1, Gbe1, Acsl5, Fah, C13h1orf115, C3, Slc38a4, Pklr, Ghr, Thrsp,
Ccl9, Amy2a3, Ctsc, Serpina10, Gstz1, RGD1564318, Cdo1, Ghitm, Ndufa1, F5, Hykk, Fh, Zfand6, F9, Retreg1, Hpx, Dera, Auh, Crp, Pdhb, Dgat2, Sdc2, Sub1, Fam120a, Hadh,
Suclg2, Tbca, Retsat, Depp1, Oxr1, Gstm2, Cd81, Ctss, Dpys, Itih4, Aldh2, Kng1, Tspan14, Slc41a2, Igg-2a, C9, Rbp1, Pccb, Scp2, Sec16b, Rpl37, Nr1h4, Pigr, B2m, Rcl1,
Edem1, F12, Abca8a, Slc13a5, Actg1, Polr2l, Rida, Gpx1, Vxn, Mgat4b, Cyp2c23, LOC683399, Snx3, Myo7b, Abcg3l4, Klkb1, Hbb-b1, Myl12b, Acox2, Tpd52l1, Aldob, Adi1, Plin2, Fgl1, Vapa,
G0s2, Lcat, Dpyd, Arg1, Ubc, Cat, Hsd11b1, Cd164, Anxa5, Rpl10, Aqp9, Hao1, Gpd1, Spcs3, Saa4, Etfb, Uqcrq, Pxmp2, A1I3, Fahd1, Dbi, Clk1, C4bpb, Cd74, Spp2,
Mdh1, Msrb1, Fmo3, Atp6v1d, Cyp2c7, Serpina11, Hibadh, SPINK3, Igf1, Rup2l1, Dnase1l3, Fn1, Nnt, Cox7b, Sult1c3, C8a, Cps1, Ndufs6, Comt, Cp, Asgr1, Eif3h, C1s, C4a, Npc2,
Cxcl11, Csad, Fbp1, Tst, Ca3, Hspd1, Smim14, Hagh, Srebf1, Angptl8, Hsd17b6, Hjv, Uox, Aldh7a1, Cfh, Ttpa, Ndufb4, Man1a1, Net1, Nsdhl, Sod1, Gapdh, Atp5mf, Rdh7,
Tmbim6, Ctsb, Clec4f, Unc5cl, Cmbl, Upb1, Hsd17b13, HBA1, F2, Angptl3, Pon2, Cmpk1, LOC100363987, Ltc4s, Apoa5, Nipsnap3b, Ifi27, Serpinc1, Slc2a2, Hsd17b2, Acly, Cfb, Albfm1, Slc25a5, Ddx5,
Rnf13, Mt2, Agxt, LOC100363606, C8g, Acsl1, Ass1, Cpq, Apcs, Mtmr7, Hebp1

Down-regulated or lower (264):
A1cf, Abcb11, Abcb4, Abcc2, Acta1, Actg2, Agmo, Ahr, Akr1c14, Akr7a2, Akr7a3, Alad, Alas1, Aldh1l1, Aldoa, Amacr, Ang, Apoa1, Apoa2, Apoc4, Apoe, Apoh, Apom, Atf4, Blvrb,
Btf3, Cd14, Cd63, Cdh17, Cdk2ap2, Cebpb, Cela1, Cers2, Ces1c, Ces1d, Chchd10, Cidea, Col3a1, Cox6a1, Creb3l3, Csnk2b, Cst3, Cth, Ctsl, Cyb5a, Cyp1a2, Cyp2a1, Cyp2a2, Cyp2b2, Cyp2b3,
Cyp2c6, Cyp2d2, Cyp2e1, Cyp2j4, Cyp3a18, Cyp3a2, Cyp3a23-3a1, Cyp3a9, Cyp4a1, Cyp4a3, Cyp51, Cyp7a1, Dcaf11, Dcn, Ddost, Ddt, Dhrs7, Dnajb9, Dusp1, Dynll1, Ebp, Ech1, Eci1, Eef1a1, Eef1b2,
Egr1, Eif4a1, Eif4ebp3, Errfi1, Fabp7, Fau, Fdps, Fetub, Flna, Fmo1, Fth1, Ftl1, Gadd45b, Gamt, Gch1, Gclm, Glud1, Glul, Gnmt, Gnpnat1, Gpx4, Grhpr, Gsn, Gsta3, Gsta5,
Gstt3, Gulo, Hacl1, Hao2, Hmgcr, Hmgcs1, Hp, Hpd, Hprt1, Hsd3b5, Hsd3b7, Hsdl2, Hspa5, Hspa8, Hspb1, Id1, Idi1, Igfbp1, Igfbp2, Igfbp7, Inmt, Insig1, Insig2, Klf15, Krt8,
Kynu, Lect2, LOC100360491, LOC100361467, LOC100363838, LOC257642, LOC259245, Mup4l1, Serpina3l, LOC366772, LOC680367, Lonp2, Lox, Manf, Marchf6, Mbl2, Mfsd2a, Mgp, Mgst2, Mgst3, Mif, Msmo1, mt-Co1, mt-Co2, mt-Cytb,
mt-Nd1, mt-Nd2, mt-Nd3, Myh11, Myl1, Myl9, Nars1, Nat8, Ndrg2, Ndufa6, Ndufab1, Nr0b2, Nr1i3, Nrbf2, Oat, Obp3, Orm1, Osgin1, Pah, Papss2, Pck1, Pdia5, Pdk4, Pgpep1, Pomp,
Por, Ppia, Prdx1, Prdx5, Psma1, Psma6, Psma7, Psmb2, Psmc2, Psmc3, Ptma, Ptp4a1, Rack1, Rarres1, Rbp4, Rell1, Gstp3, Rgn, Rnf125, Rpl10a, Rpl12, Rpl13a, Rpl17, Rpl18a, Rpl22l1,
Rpl27, Rpl27a, Rpl28, Rpl31, Rpl32, Rpl34, Rpl35, Rpl36a, Rpl4, Rpl9, Rplp0, Rps10, Rps11, Rps12, Rps15, Rps15a, Rps16, Rps17, Rps18, Rps19, Rps21, Rps25, Rps26, Rps29, Rps5,
Rps8, Rps9, Rup2, Sar1b, Sc5d, Sdf2l1, Serp1, Serpina1, Slc10a1, Slc22a1, SLCO1A2, Slco1b2, Sord, Sparcl1, Stac3, Stard13, Sult1b1, Sult1e1, Tat, Tcn2, Timm10, Tm7sf2, Tmed5, Tmem97, Tob1,
Tpm2, Tpt1, Tsku, Tuba1c, Tuba4a, Tubb2a, Tubb4b, Txn1, Uba52, Ugt1a7c, Ugt2b1, Ugt2b15, UGT2B17, Xbp1

Gene set: Rat liver 12 months vs 24 months GSE11097 aging:195
Study: GSE11097
